# MCF7 DISULFIRAM 100NM 24H

Organism: Homo sapiens
Source: Enrichr library Sciplex Drug Perturbation Signatures 2025
Set type: genes differentially expressed after treatment with a drug or compound
Resource: https://jaspar.elixir.no/

Up-regulated or higher (499):
ABCC1 ABHD12 ABHD2 ACOX1 ACTN4 ACTR2 ADAM17 ADAMTS19 ADAR ADRM1 ADSS2 AEBP2 AGAP1 AGPAT3 AKAP11 AMBRA1 APPBP2 AREG ARFIP1 ARID4A ARID4B ARIH1 ARL8B ASCC1 ASXL2
ATG7 ATP5F1E ATP6V0D1 ATP6V1A ATXN1 ATXN2 ATXN7 B4GALT1 BABAM2 BAZ1B BBX BCAP31 BCAS1 BCAS3 BDP1 BLTP2 BMPR2 BRCA2 BRD4 BRIP1 BRWD1 CADM1 CALCR CALM1 CAMSAP1
CAPNS1 CBX1 CBX5 CCND1 CCNI CCNYL1 CCT2 CCT3 CCT4 CCT5 CDC27 CDC42BPB CENPP CENPX CEP120 CEP95 CERS6 CGGBP1 CHD4 CHD6 CHLSN CIZ1 CKAP5 CLINT1 CLIP1
CLSTN1 CLTC CMYA5 CNBP COA7 COG4 COPA COX7A2 COX8A CRABP2 CREB3L2 CSDE1 CST3 CTBP2 CTDSPL2 CTNNA1 CTNND2 CTPS2 CUX1 CWC27 CXXC5 DAND5 DBNDD1 DDI2 DDX24
DENND4A DGKD DGKE DHX40 DIP2A DLC1 DLG1 DNAJB6 DNAJC3 DNAJC8 DNM2 DNMT1 DPP8 DSTYK DYNC1H1 ECE1 ECHS1 EEF1A1 EEF1A2 EEIG1 EIF1AX EIF3E EIF4G1 EIF5B ELOVL6
EMSY ERC2 ESYT2 EZH2 FAM217B FANCA FANCI FBH1 FBRSL1 FHIP1A FLNA FNBP4 FOXK2 FOXM1 FRS2 FTH1 FTL FUT8 FYCO1 GALNT6 GAPDH GATAD2B GDE1 GLB1 GNA13
GNA14 GNAI2 GNB1 GNB5 GOLM2 GPRC5A GRINA GUK1 H1-0 H3-3B HACD3 HDGFL3 HELLS HELZ2 HIPK2 HM13 HNRNPA0 HNRNPU HNRNPUL1 HP1BP3 HS2ST1 HSH2D HSPA8 HSPB1 HSPD1
IFI27 IFI6 IFIH1 IGF2R IMP4 INO80 INTS6 IPO9 IRS1 JAK1 JPT1 JUND KDM5A KEAP1 KHDC4 KHSRP KIAA0513 KLC1 KLHL28 KMT2A KMT2E KPNA6 KRT18 KRT8 LAD1
LAMA5 LAMC1 LAMP2 LARP1 LARP1B LARP4B LCOR LDAF1 LEMD3 LITAF LLGL2 LMNB2 LNPEP LOC112694756 LRCH1 LRP1B LRRC58 LRRFIP1 LYPD6B MACC1 MACF1 MAP2K2 MAP3K11 MAP4K3 MARCKSL1
MARK2 MASTL MAU2 MAVS MCM7 MECOM MED12L MED13 MKI67 MLEC MRPS21 MRRF MT2A MTDH MYBL2 MYL6 MYO5C MYO9A MYOF NAP1L4 NAV1 NBAS NCOA3 NEDD8 NFAT5
NFKB1 NHERF1 NHP2 NOL10 NOP53 NPLOC4 NRG1 NSD2 NUCKS1 NUDT3 NUP210 OAS1 OAZ1 OPA3 OSBPL8 PACS1 PARD3B PAWR PBX1 PCED1B PCNT PCYT1A PDS5B PGM3 PGP
PHACTR2 PHB2 PHC3 PHF20 PHF3 PHPT1 PIP5K1A PKIB PKM PKN2 PLEKHM2 PLIN3 PLXNB2 POGZ POLE2 POLR1B POTEF PPIG PPM1D PPP1CA PPP1CB PPP2R3C PPP3CA PRDX5 PRKAR2A
PRKCSH PRMT1 PRMT2 PRR11 PRR14L PSD3 PSMD7 PSPC1 PTBP1 PTEN PTGES2 PTPN11 PTPRF PTPRK RAB1A RAB25 RABGAP1 RABL6 RACK1 RAD21 RAD23A RAD51C RB1 RBBP7 RBM3
RBM33 RBM47 RBMX RDX REST RHOA RLF RNASET2 RNF168 RNF19A RNF216 RNF24 ROCK1 RPL11 RPL12 RPL13A RPL18 RPL18A RPL19 RPL23 RPL28 RPL3 RPL30 RPL32 RPL35
RPL35A RPL37A RPL4 RPL6 RPL7L1 RPL8 RPLP0 RPLP1 RPN2 RPS11 RPS12 RPS17 RPS18 RPS2 RPS21 RPS24 RPS27A RPS29 RPS3 RPS6KB1 RPS8 RPSA RRM2 RSL1D1 RSL24D1
RTN3 RTN4 RXRA SBNO1 SCAF11 SEC11A SEC13 SEC24D SENP6 SEPHS2 SEPTIN7 SERBP1 SETD2 SFPQ SFTPA2 SH3BGRL SH3D19 SHISA9 SIL1 SLC35D1 SLC38A1 SMAD3 SMARCA4 SMC4 SMG5
SNX17 SOD1 SOX4 SPAG9 SPATS2L SPG21 SPPL2A SPRED2 SPTAN1 SPTBN1 SQLE SQSTM1 SRBD1 SRRM1 SRRM2 ST3GAL3 STAT1 STAU1 STK10 STT3B STX16 SUMF2 SYNE2 SYTL2 TACSTD2
TAOK1 TBC1D9B TFAP2C TFRC TGFB2 TGOLN2 THBS1 THEM6 THRB TIMP1 TKT TLN2 TM7SF2 TMCC1 TMED9 TMEM267 TMEM54 TMEM87A TMSB10 TNRC6B TOB1 TOMM70 TOPBP1 TPM1 TPX2
TRAF3 TRIM28 TRIM33 TRIO TRIR TTC23 TTC3 TTLL10 TUBA1C TUBB TUBB4B TUFM TXN2 TXNRD1 UBA52 UBE2D2 UBE2G2 UBE2H UBE2T UBL4A UBR5 UBXN7 UHMK1 USP47 VCPIP1
VEZF1 VPS29 VPS72 WAC WDR26 XIAP XKR6 XPO4 XRCC5 YTHDF1 YWHAB YWHAG ZCCHC14 ZER1 ZFYVE16 ZKSCAN1 ZMIZ1 ZMYND11 ZNF148 ZNF512B ZNF623 ZNF91 ZNRF1 ZYG11B

Down-regulated or lower (498):
AACS, ABCC5, ABHD17B, ABR, ACBD6, ACIN1, ACLY, ACSS2, ACTR3B, ADCY9, AGO3, AGPAT2, AHCTF1, AK1, AK3, AK8, AKAP9, ALG3, ALKBH1, ANK3, ANKFY1, ANKRD13C, ANKS1B, ANO6, AOPEP,
AP1G1, AP3M1, ARAP2, ARFGEF1, ARHGAP21, ARHGAP5, ARID2, ARL15, ARMC9, ARMH3, ARSG, ATIC, ATP11A, ATP2B1, ATP6V1G1, ATP9A, ATRAID, ATRNL1, ATXN2L, ATXN7L1, BAG3, BARD1, BAZ2B, BBLN, BBS9,
BCAS4, BCL2, BLVRA, BPTF, BTBD9, BZW2, C1QBP, CALR, CASP8AP2, CAV1, CCDC122, CCDC6, CCSER1, CDH15, CDKAL1, CELSR2, CEMIP2, CEP135, CERCAM, CFAP44, CFAP97, CHD1, CHD1L, CHD9, CLIC4,
CLOCK, CLSTN2, CMIP, CNNM3, CNOT2, COL4A5, COMMD10, COP1, COPS3, COX6C, CRADD, CRLF3, CSPP1, CTNNA3, CTSA, CTSD, CYB561, CYP1B1, CYRIB, DCDC2, DDAH1, DENND1A, DHDDS, DHX32, DIDO1,
DIP2B, DIP2C, DNAH14, DNAJC5, DNMBP, DOCK1, DSPP, EARS2, EDC3, EHBP1, EIF2S1, EIF3I, EIF4G3, EIPR1, ELAPOR1, ELOVL2, ENO1, ENOSF1, ENPEP, ENTREP1, EPC2, EPCAM, ERBB4, ERCC6, ERGIC1,
ESR1, ESRP1, EVL, EXOC4, EXOC6, EXOC6B, FAF1, FAM20B, FARS2, FARSB, FBP1, FBXL17, FGF12, FGFR1, FLOT1, FNBP1, FOXK1, FOXN2, FOXP1, FTO, FUS, FZR1, GALNT15, GAPVD1, GATA3,
GDI2, GDNF, GLG1, GMNN, GNAQ, GNPNAT1, GOLPH3L, GPALPP1, GPBP1, GPC6, GPD2, GPHN, GPR137C, GREB1, GRTP1, GSPT1, H2BC5, HDLBP, HEATR5B, HEATR6, HECW2, HIBCH, HLA-E, HMCN1, HMG20B,
HS3ST3A1, HSPA5, HYOU1, IDH2, IFT122, IGF1R, IGFBP4, IGFBP5, IGSF3, IMMP2L, ING5, INPP4B, INVS, ITCH, ITGB1, ITGB4, IWS1, JMJD1C, JUP, KANSL1, KAT6B, KDELR1, KDELR2, KDM2A, KIAA0319L,
KIAA1671, KIAA1958, KIF13A, KRT19, KTN1, KYNU, LCORL, LDHA, LDLR, LIN52, LMAN2, LMBR1, LMNA, LNX1, LONRF2, LPAR2, LRBA, LRCH3, LRSAM1, LSM5, LUC7L, LY6E, MACROD2, MALRD1, MAP2K5,
MAP3K20, MAP4K5, MAP7, MAPK1IP1L, MAPT, MARCHF10, MARCHF6, MARK3, MAST4, MB21D2, MBOAT7, MBTD1, MCCC2, MCM3AP, MDM2, MECP2, MED13L, MEIS1, MGAT4A, MGAT5, MIDEAS, MIPOL1, MKLN1, MPP7, MREG,
MROH1, MSI2, MTFMT, MTSS1, MYB, MYH9, MYO15B, MYO1D, N4BP2L2, NAALADL2, NAV3, NBEA, NCAM2, NCAPG2, NCKAP1, NCOA1, NDUFAF6, NDUFS5, NECAB1, NEMF, NF1, NHS, NIPAL2, NOL4L, NOTCH2,
NOTCH3, NPAS3, NPC1, NR3C1, NRCAM, NRDE2, NRG3, NSMCE2, NT5C3A, NT5DC1, NTN1, NXNL2, OST4, P4HA1, PAFAH1B1, PARD6B, PCBP3, PCDH7, PCLO, PCMTD2, PDCD4, PDZRN3, PER2, PERP, PGR,
PHACTR4, PHF14, PIGL, PIK3R1, PITPNC1, PKP4, PLCB1, PLCG1, PLCXD3, PLEC, PLOD2, PLXDC2, PMEPA1, PNKD, PPFIA1, PPM1E, PPM1G, PPM1H, PRC1, PRCC, PRDM4, PRKAG1, PRRC2B, PRRT3, PSMB7,
PSPH, PTK2, PTPRG, PUS7, RAB10, RAD51B, RANBP10, RANBP17, RAP1B, RAPGEF1, RASAL2, RBM8A, RDH11, REEP3, RERE, RGS17, RGS6, RIOK3, RIPK1, RNASEH1, RPL14, RPL36A, RPL39, RPRD2, RPS25,
RTN4RL1, S100A10, SACK1B, SBF2, SCARB2, SCD, SCD5, SCUBE2, SDCCAG8, SDHA, SDK1, SEC16A, SEC31A, SECISBP2, SEMA3C, SERPINA3, SETDB1, SETX, SEZ6L2, SFXN2, SGPP1, SIKE1, SLC12A2, SLC24A3, SLC25A25,
SLC25A29, SLC2A10, SLC39A11, SLC39A6, SLC4A7, SLC9A1, SLC9A7, SLC9A8, SLTM, SLX4IP, SMARCC1, SMCHD1, SMURF2, SMYD2, SNRNP70, SNX29, SNX6, SORCS2, SOS1, SPG11, SPICE1, SPIDR, SPINT2, SPIRE1, SPIRE2,
SPTLC2, SPTSSB, SRGAP1, SRGAP2, SRP72, SRPK1, ST6GALNAC2, ST7L, ST8SIA6, STIL, STRBP, STRN3, STX8, SUCLG2, SULF2, SYT1, TADA3, TAF13, TAMM41, TANC2, TAPBP, TBC1D5, TBC1D9, TC2N, TENM3,
TET2, TFDP2, TFF1, TFF3, THADA, THSD4, TLE3, TLK1, TM2D1, TMED10, TMEM120B, TMEM168, TMEM178B, TMEM254, TMEM43, TMEM63A, TMEM64, TMTC2, TNKS2, TOM1L1, TPCN1, TPM4, TPT1, TRA2A, TRAPPC9,
TRIM24, TRIM44, TRIM56, TRIP11, TRIP12, TSEN2, TSTD1, TTC28, TTC39B, UBB, UGGT1, UGP2, UNK, URI1, USO1, USP32, UTRN, VAV3, VCL, VPS13B, VWA8, WASL, WDR59, WDR7, WDR70,
WEE1, WIPF2, XBP1, XPO7, XPR1, YWHAZ, ZBTB35, ZC3H14, ZCCHC7, ZDHHC12, ZDHHC20, ZFHX3, ZFP14, ZHX2, ZHX3, ZNF367, ZNF654, ZNF718, ZNF83, ZNRF2, ZRANB3, ZSWIM5, ZZZ3
